# gentamicin-2245

Organism: Homo sapiens
Source: Harmonizome dataset CMAP Signatures of Differentially Expressed Genes for Small Molecules
Set type: small molecule perturbation
Association: gene-small molecule associations by differential expression of gene following small molecule perturbation
Measurement: gene expression by microarray

Increased expression (99):
ABHD17B ACRV1 ADAM5 ADPRM APBB2 APPBP2 ARTN ATF7IP ATP6V0A2 BRF1 C3 C3AR1 CASP2 CEACAM4 CFAP69 CFDP1 CFLAR CHI3L1 CLCN7 CLSTN3 COL6A1 CPLANE2 CTBS CYP4F2 DBF4B
DGCR8 DOCK10 DOK4 DPF3 ERCC4 ETV6 GPATCH4 GRK5 GRM1 GTPBP1 HBEGF HFE ICAM1 IL17RC ITM2C KLHL29 LRP4 LRRC8B MAGEA5P MAN1A2 MAPK7 MAPK8IP3 MED18 MEF2C MRTFA
MSL3 MTCP1 MYF5 MYL10 NEB NR3C1 OGA PARD6B PDCD6 PLEKHA2 PLEKHF1 PRRG4 PSMB2 PTGDS PTK2B RABGAP1 RABGAP1L RASSF2 RND1 RNGTT RPL35A RREB1 S100A8 SCNN1A SCUBE3
SHFL SIGLEC6 SIM2 SKIL SLC24A1 SLCO2A1 SNHG14 SORT1 SUGP1 SUZ12P1 SYNJ2 TGM2 THRB TIMP3 TMEM209 TMT1A TRAPPC9 TWF1 USP34 VEZT XPNPEP1 XRCC2 ZNF652 ZNF721

Decreased expression (97):
- A4GALT (alpha 1,4-galactosyltransferase (P1PK blood group))
- AKR1C2 (aldo-keto reductase family 1 member C2)
- ALOX15 (arachidonate 15-lipoxygenase)
- AMPD1 (adenosine monophosphate deaminase 1)
- AMPD3 (adenosine monophosphate deaminase 3)
- ANKRD7 (ankyrin repeat domain 7)
- AP1S1 (adaptor related protein complex 1 subunit sigma 1)
- ARID4A (AT-rich interaction domain 4A)
- BCL9 (BCL9 transcription coactivator)
- CA5BP1 (carbonic anhydrase 5B pseudogene 1)
- CCDC88C (coiled-coil and HOOK domain protein 88C)
- CCP110 (centriolar coiled-coil protein 110)
- CDADC1 (cytidine and dCMP deaminase domain containing 1)
- CDH10 (cadherin 10)
- CDON (cell adhesion associated, oncogene regulated)
- CHRNB2 (cholinergic receptor nicotinic beta 2 subunit)
- CHST10 (carbohydrate sulfotransferase 10)
- CIDEB (cell death inducing DFFA like effector b)
- CLDN1 (claudin 1)
- CNKSR2 (connector enhancer of kinase suppressor of Ras 2)
- COL9A2 (collagen type IX alpha 2 chain)
- CRYBB2P1 (crystallin beta B2 pseudogene 1)
- CSF1R (colony stimulating factor 1 receptor)
- CUL9 (cullin 9)
- CYP17A1 (cytochrome P450 family 17 subfamily A member 1)
- DIXDC1 (DIX domain containing 1)
- DNAJA4 (DnaJ heat shock protein family (Hsp40) member A4)
- DNMT3A (DNA methyltransferase 3 alpha)
- DPY19L1P1 (DPY19L1 pseudogene 1)
- EFNA3 (ephrin A3)
- ERMAP (erythroblast membrane associated protein (Scianna blood group))
- FGL1 (fibrinogen like 1)
- FKBP5 (FKBP prolyl isomerase 5)
- FOXRED2 (FAD dependent oxidoreductase domain containing 2)
- FRS2 (fibroblast growth factor receptor substrate 2)
- GAMT (guanidinoacetate N-methyltransferase)
- GCNT2 (glucosaminyl (N-acetyl) transferase 2 (I blood group))
- GPRC5D (G protein-coupled receptor class C group 5 member D)
- H2BC11 (H2B clustered histone 11)
- HDAC5 (histone deacetylase 5)
- HPX (hemopexin)
- IL12RB1 (interleukin 12 receptor subunit beta 1)
- IPO8 (importin 8)
- KCNF1 (potassium voltage-gated channel modifier subfamily F member 1)
- KCNS1 (potassium voltage-gated channel modifier subfamily S member 1)
- KDM8 (lysine demethylase 8 (putative))
- KRT15 (keratin 15)
- KRT24 (keratin 24)
- LARP6 (La ribonucleoprotein 6, translational regulator)
- LINC01587 (long independently transcribed non-coding RNA 1587)
- LOC729164
- LRRC8E (leucine rich repeat containing 8 VRAC subunit E)
- MAB21L4 (mab-21 like 4)
- MSI1 (musashi RNA binding protein 1)
- MVP (major vault protein)
- MYL5 (myosin light chain 5)
- MYOZ1 (myozenin 1)
- NOL12 (nucleolar protein 12)
- NPFFR1 (neuropeptide FF receptor 1)
- NPM3 (nucleophosmin/nucleoplasmin 3)
- NPR3 (natriuretic peptide receptor 3)
- OLFML2A (olfactomedin like 2A)
- OTUD3 (OTU deubiquitinase 3)
- OVOL1 (ovo like transcriptional repressor 1)
- PARG (poly(ADP-ribose) glycohydrolase)
- PILRB (paired immunoglobin like type 2 receptor beta)
- PLA2G4C (phospholipase A2 group IVC)
- PODNL1 (podocan like 1)
- POLL (DNA polymerase lambda)
- POM121 (POM121 transmembrane nucleoporin)
- POM121L2 (POM121 transmembrane nucleoporin like 2)
- PRODH (proline dehydrogenase 1)
- RAB3A (RAB3A, member RAS oncogene family)
- RFPL1S (RFPL1 antisense RNA 1)
- RFPL3 (ret finger protein like 3)
- RGS20 (regulator of G protein signaling 20)
- RNPEPL1 (arginyl aminopeptidase like 1)
- SAYSD1 (SAYSVFN motif domain containing 1)
- SCN1B (sodium voltage-gated channel beta subunit 1)
- SGCG (sarcoglycan gamma)
- SIPA1 (signal-induced proliferation-associated 1)
- SLC12A8 (solute carrier family 12 member 8)
- SLC2A8 (solute carrier family 2 member 8)
- SLC44A1 (solute carrier family 44 member 1)
- SPON2 (spondin 2)
- STMN3 (stathmin 3)
- TENT5C (terminal nucleotidyltransferase 5C)
- TRIM68 (tripartite motif containing 68)
- TRPC5 (transient receptor potential cation channel subfamily C member 5)
- UPP1 (uridine phosphorylase 1)
- USP5 (ubiquitin specific peptidase 5)
- VEGFB (vascular endothelial growth factor B)
- VPS11 (VPS11 core subunit of CORVET and HOPS complexes)
- ZBTB33 (zinc finger and BTB domain containing 33)
- ZCWPW1 (zinc finger CW-type and PWWP domain containing 1)
- ZNF37BP (zinc finger protein 37B, pseudogene)
- ZNF532 (zinc finger protein 532)
